Gene set: Crizotinib (hydrochloride)_HOP62
Species: Homo sapiens
Database: Harmonizome dataset Tahoe Therapeutics Tahoe 100M Perturbation Atlas
Description: Crizotinib (hydrochloride) perturbation in HOP62 cell line (Tahoe Therapeutics)
Set type: drug perturbation
Association: gene-drug perturbation associations by differential expression of gene following drug perturbation
Measurement: gene expression by RNA-seq

Increased expression (100):
- VIM (vimentin)
- FN1 (fibronectin 1)
- SERPINE1 (serpin family E member 1)
- PLOD2 (procollagen-lysine,2-oxoglutarate 5-dioxygenase 2)
- ERRFI1 (ERBB receptor feedback inhibitor 1)
- GBE1 (1,4-alpha-glucan branching enzyme 1)
- COL6A1 (collagen type VI alpha 1 chain)
- JARID2 (jumonji and AT-rich interaction domain containing 2)
- MYH9 (myosin heavy chain 9)
- FLNA (filamin A)
- AKAP12 (A-kinase anchoring protein 12)
- SIPA1L3 (signal induced proliferation associated 1 like 3)
- FLNB (filamin B)
- TRIO (trio Rho guanine nucleotide exchange factor)
- PABPC1 (poly(A) binding protein cytoplasmic 1)
- MACF1 (microtubule actin crosslinking factor 1)
- PLEC (plectin)
- SCD (stearoyl-CoA desaturase)
- SEPTIN9 (septin 9)
- MAP4K4 (mitogen-activated protein kinase kinase kinase kinase 4)
- SPTBN1 (spectrin beta, non-erythrocytic 1)
- AGAP1 (ArfGAP with GTPase domain, ankyrin repeat and PH domain 1)
- NAV2 (neuron navigator 2)
- BACE2 (beta-secretase 2)
- DCBLD2 (discoidin, CUB and LCCL domain containing 2)
- P4HA2 (prolyl 4-hydroxylase subunit alpha 2)
- OGA (O-GlcNAcase)
- CDCP1 (CUB domain containing protein 1)
- HIVEP2 (HIVEP zinc finger 2)
- SMAD3 (SMAD family member 3)
- HNRNPA1 (heterogeneous nuclear ribonucleoprotein A1)
- NDRG1 (N-myc downstream regulated 1)
- RASSF8 (Ras association domain family member 8)
- FAM13A (family with sequence similarity 13 member A)
- LAMB3 (laminin subunit beta 3)
- GRB10 (growth factor receptor bound protein 10)
- PTPRM (protein tyrosine phosphatase receptor type M)
- LRRFIP1 (LRR binding FLII interacting protein 1)
- SLC2A3 (solute carrier family 2 member 3)
- SREBF2 (sterol regulatory element binding transcription factor 2)
- UBR5 (ubiquitin protein ligase E3 component n-recognin 5)
- APP (amyloid beta precursor protein)
- PPFIBP1 (PPFIB scaffold protein 1)
- VEGFA (vascular endothelial growth factor A)
- HPCAL1 (hippocalcin like 1)
- NGLY1 (N-glycanase 1)
- ESYT2 (extended synaptotagmin 2)
- MSN (moesin)
- SDK1 (sidekick cell adhesion molecule 1)
- CEP250 (centrosomal protein 250)
- SETD5 (SET domain containing 5)
- RRBP1 (ribosome binding protein 1)
- AFDN (afadin, adherens junction formation factor)
- EPN2 (epsin 2)
- RUNX1 (RUNX family transcription factor 1)
- TAC4 (tachykinin precursor 4)
- DUSP6 (dual specificity phosphatase 6)
- ITGA3 (integrin subunit alpha 3)
- BHLHE40 (basic helix-loop-helix family member e40)
- AMPD3 (adenosine monophosphate deaminase 3)
- RB1CC1 (RB1 inducible coiled-coil 1)
- MAP2K1 (mitogen-activated protein kinase kinase 1)
- VASP (vasodilator stimulated phosphoprotein)
- DYNC1H1 (dynein cytoplasmic 1 heavy chain 1)
- ITGA2 (integrin subunit alpha 2)
- FMNL2 (formin like 2)
- ITPRID2 (ITPR interacting domain containing 2)
- DOCK5 (dedicator of cytokinesis 5)
- ANKRD12 (ankyrin repeat domain 12)
- STC1 (stanniocalcin 1)
- PRKRIP1 (PRKR interacting protein 1)
- HP1BP3 (heterochromatin protein 1 binding protein 3)
- ACTN4 (actinin alpha 4)
- TMEM165 (transmembrane protein 165)
- GOLGA4 (golgin A4)
- ASAP2 (ArfGAP with SH3 domain, ankyrin repeat and PH domain 2)
- PLAUR (plasminogen activator, urokinase receptor)
- TSPAN5 (tetraspanin 5)
- TAF15 (TATA-box binding protein associated factor 15)
- UBR4 (ubiquitin protein ligase E3 component n-recognin 4)
- MYO9B (myosin IXB)
- PITPNC1 (phosphatidylinositol transfer protein cytoplasmic 1)
- DLG1 (discs large MAGUK scaffold protein 1)
- AFF4 (ALF transcription elongation factor 4)
- YEATS2 (YEATS domain containing 2)
- LOXL2 (lysyl oxidase like 2)
- ST3GAL6 (ST3 beta-galactoside alpha-2,3-sialyltransferase 6)
- ZNF146 (zinc finger protein 146)
- MLPH (melanophilin)
- TMF1 (TATA element modulatory factor 1)
- MGAT5 (alpha-1,6-mannosylglycoprotein 6-beta-N-acetylglucosaminyltransferase)
- DOT1L (DOT1 like histone lysine methyltransferase)
- RASA3 (RAS p21 protein activator 3)
- CANX (calnexin)
- LASP1 (LIM and SH3 protein 1)
- NIPBL (NIPBL cohesin loading factor)
- PTPN1 (protein tyrosine phosphatase non-receptor type 1)
- ZMYND8 (zinc finger MYND-type containing 8)
- MYO1B (myosin IB)
- PRRC2C (proline rich coiled-coil 2C)

Decreased expression (100):
- GAPDH (glyceraldehyde-3-phosphate dehydrogenase)
- EGR1 (early growth response 1)
- CD44 (CD44 molecule (IN blood group))
- HMGA2 (high mobility group AT-hook 2)
- GLIS3 (GLIS family zinc finger 3)
- EXT1 (exostosin glycosyltransferase 1)
- IGF2 (insulin like growth factor 2)
- FOSB (FosB proto-oncogene, AP-1 transcription factor subunit)
- CXCL8 (C-X-C motif chemokine ligand 8)
- ACTG1 (actin gamma 1)
- VCL (vinculin)
- NALF1 (NALCN channel auxiliary factor 1)
- HSPA5 (heat shock protein family A (Hsp70) member 5)
- TMSB10 (thymosin beta 10)
- LOX (lysyl oxidase)
- CDH13 (cadherin 13)
- HSP90AA1 (heat shock protein 90 alpha family class A member 1)
- ANTXR1 (ANTXR cell adhesion molecule 1)
- CCND1 (cyclin D1)
- NAV1 (neuron navigator 1)
- IER3 (immediate early response 3)
- ZBTB20 (zinc finger and BTB domain containing 20)
- NABP1 (nucleic acid binding protein 1)
- SMYD3 (SET and MYND domain containing 3)
- PTMA (prothymosin alpha)
- FMN1 (formin 1)
- RAD51B (RAD51 paralog B)
- TENM2 (teneurin transmembrane protein 2)
- VMP1 (vacuole membrane protein 1)
- BICD1 (BICD cargo adaptor 1)
- PHLDA1 (pleckstrin homology like domain family A member 1)
- BRIP1 (BRCA1 interacting DNA helicase 1)
- MBD5 (methyl-CpG binding domain protein 5)
- FTL (ferritin light chain)
- TPM1 (tropomyosin 1)
- ANXA2 (annexin A2)
- INTS6 (integrator complex subunit 6)
- IMMP2L (inner mitochondrial membrane peptidase subunit 2)
- TGFBI (transforming growth factor beta induced)
- CCDC91 (coiled-coil domain containing 91)
- PDLIM5 (PDZ and LIM domain 5)
- POTEF (POTE ankyrin domain family member F)
- THBS1 (thrombospondin 1)
- NAMPT (nicotinamide phosphoribosyltransferase)
- DST (dystonin)
- LPP (LIM domain containing preferred translocation partner in lipoma)
- MPRIP (myosin phosphatase Rho interacting protein)
- FOS (Fos proto-oncogene, AP-1 transcription factor subunit)
- RPL28 (ribosomal protein L28)
- CEP112 (centrosomal protein 112)
- RPS19 (ribosomal protein S19)
- TANC2 (tetratricopeptide repeat, ankyrin repeat and coiled-coil containing 2)
- EXOC4 (exocyst complex component 4)
- TNNC1 (troponin C1, slow skeletal and cardiac type)
- ANKRD28 (ankyrin repeat domain 28)
- WWOX (WW domain containing oxidoreductase)
- LOC102724023 (glutamine amidotransferase class 1 domain containing 3B)
- SPARC (secreted protein acidic and cysteine rich)
- GNB1 (G protein subunit beta 1)
- BCAT1 (branched chain amino acid transaminase 1)
- KLF12 (KLF transcription factor 12)
- SUPT3H (SPT3 homolog, SAGA and STAGA complex component)
- LRMDA (leucine rich melanocyte differentiation associated)
- PRH1 (proline rich protein HaeIII subfamily 1)
- VPS13B (vacuolar protein sorting 13 homolog B)
- RPS6 (ribosomal protein S6)
- CDK6 (cyclin dependent kinase 6)
- RPL35A (ribosomal protein L35a)
- TIMP2 (TIMP metallopeptidase inhibitor 2)
- CDKAL1 (CDKAL1 threonylcarbamoyladenosine tRNA methylthiotransferase)
- IGFBP4 (insulin like growth factor binding protein 4)
- SPIDR (scaffold protein involved in DNA repair)
- IL1B (interleukin 1 beta)
- SPDYA (speedy/RINGO cell cycle regulator family member A)
- BBS9 (Bardet-Biedl syndrome 9)
- RPL12 (ribosomal protein L12)
- PDIA3 (protein disulfide isomerase family A member 3)
- SHISA5 (shisa family member 5)
- PALLD (palladin, cytoskeletal associated protein)
- MT2A (metallothionein 2A)
- LOC112694756 (uncharaterized LOC112694756)
- RPL37A (ribosomal protein L37a)
- MYO10 (myosin X)
- CALR (calreticulin)
- ATG7 (autophagy related 7)
- CCDC138 (coiled-coil domain containing 138)
- SLC5A3 (solute carrier family 5 member 3)
- NEK11 (NIMA related kinase 11)
- EHBP1 (EH domain binding protein 1)
- ALDH1A3 (aldehyde dehydrogenase 1 family member A3)
- RPL5 (ribosomal protein L5)
- EPAS1 (endothelial PAS domain protein 1)
- PODXL (podocalyxin like)
- FBXL7 (F-box and leucine rich repeat protein 7)
- PCBP3 (poly(rC) binding protein 3)
- BPTF (bromodomain PHD finger transcription factor)
- PFN1 (profilin 1)
- NLK (nemo like kinase)
- IQCJ-SCHIP1 (IQCJ-SCHIP1 readthrough)
- ASCC3 (activating signal cointegrator 1 complex subunit 3)
